TFE3
Homo sapiens, ChEA3 benchmark signatures

Content: genes that change after knockdown of a transcription factor in a lymphoblastoid line

Genes (600):
AAMP, AAR2, AATF, ABHD8, ACADVL, ACAP2, ACBD3, ACOT13, ACOT4, ACYP1, ADAM17, ADCK1, ADCK2, AFG3L2, AGRN, AHCYL1, AK6, AKIP1, ALCAM, AMDHD2, ANGPTL4, ANKRA2, ANKRD10, ANXA5, APBA3,
APH1B, APOBEC3H, ARHGAP23, ARHGEF18, ARL2BP, ARMH3, ARPC1A, ASCL1, ASS1, ATF2, ATF6B, ATG10, ATG4D, ATG5, ATOSB, ATP2B4, ATP2C1, ATP6V0E1, ATP6V0E2, ATP6V1E2, ATP8B4, AVPR2, AXIN1, BAMBI, BAX,
BCCIP, BCO1, BDH1, BECN1, BIVM, BLK, BLOC1S4, BMAL2, BMP8B, BSG, C15orf61, C19orf53, C1orf122, C1QBP, C5orf24, CA4, CABLES1, CAPS2, CARD11, CARM1, CASP3, CAVIN1, CBFB, CC2D1A, CCAR2,
CCDC106, CCDC85B, CCNE1, CCNK, CCP110, CD22, CD320, CD53, CD9, CDC7, CDCA8, CDK14, CDK19, CDK2, CDT1, CEL, CENPBD2P, CENPE, CENPK, CEP55, CHD9, CHKA, CHMP1B, CHMP4B, CIAO2B,
CINP, CKS1B, CLCN6, CLK1, CLN6, CLPTM1, CLTA, CLUH, CMBL, CNOT3, CNOT8, COA6, COQ10B, COX7C, CPOX, CRB3, CRCP, CRHR1, CRLF3, CRLS1, CSNK1G2, CT45A5, CTBP1, CTDNEP1, CTNNBL1,
CTPS2, CYB5B, CYB5R1, CYC1, CYP20A1, CYS1, DANCR, DAP, DARS2, DBF4, DCAF15, DCAF6, DCAKD, DCP1A, DDIAS, DDIT4L, DDX19B, DECR2, DENND6B, DGCR8, DHX32, DIP2B, DMAC2L, DNAJB9, DONSON,
DOP1B, DPP7, DRG2, DSCAM, DUSP4, DYNC1I2, DYNLL2, EBP, ECHDC3, EFHC1, EHMT1, EID2B, EIF4A3, ELOA, ELP5, EMC9, EMX1, ENDOD1, EOLA1, EPDR1, EPM2AIP1, EPN1, ERGIC1, ERICH5, ESRP2,
EWSR1, EXOC1, FAM168B, FAM221A, FANCA, FANCD2, FASTKD2, FBXL12, FBXO2, FBXW11, FCN1, FCRLA, FCSK, FGFRL1, FKBP2, FKBP3, FLII, FN3KRP, FOCAD, FRG1, G6PD, GABPB1, GAK, GALK2, GAMT,
GCDH, GCNT2, GFOD1, GFUS, GNL3, GP1BA, GPC6, GRAP, GRK6, GRM8, GRPEL1, GSDME, GSTO1, GTF3A, GUSBP2, H2AX, H3C7, HARS2, HAT1, HAUS8, HDHD3, HMGN3, HNRNPDL, HOXA6, HOXC13,
HPS5, HSP90B1, HTATIP2, IBTK, IFI27, IFI35, IFI6, IFITM3, IFNA2, IFNAR1, IKZF2, IL12RB1, IL17RD, IL6ST, IMPDH2, INO80B, INO80E, INTS10, INTS15, IPPK, IQCK, ISCA1, ISG20, KAT6A, KCNJ16,
KCNN3, KDM4B, KIAA0513, KIF11, KLF10, KLF2, KLF9, KYNU, LAX1, LDC1P, LDLR, LGALS3BP, LGALSL, LHFPL6, LHX2, LINC00339, LINC03040, LIPT1, LMBR1L, LPAR2, LPIN1, LRPAP1, LSG1, MANBAL, MAP3K1,
MAP3K10, MAP7D1, MAPK8IP3, MBD4, MCM3AP, MCM6, ME2, MIB2, MICAL1, MIR155HG, MLST8, MMAB, MMGT1, MND1, MPC1, MPDU1, MPP1, MRE11, MRPL37, MRPL45, MRPS30, MTA2, MTCH2, MTFR1L, MTRFR,
MVK, MVP, MYB, NAP1L4, NCALD, NCAPD2, NCF1C, NDUFS1, NEK8, NEO1, NETO2, NEXN, NNT, NOC3L, NONO, NOP14, NPC2, NR2F6, NR3C1, NRGN, NSMCE3, NT5C, NT5E, OAS1, OCRL,
ODF2, OGFR, OPN3, ORC4, ORMDL3, OXTR, PABPC4, PACSIN2, PAF1, PAFAH1B3, PARP12, PARP2, PBX4, PDE4B, PDLIM5, PER2, PEX6, PFDN1, PFDN6, PHF20, PHF21A, PIDD1, PIF1, PIGO, PIH1D1,
PILRA, PIPSL, PKMYT1, PLGRKT, PLIN2, PMVK, POGLUT1, POLB, POLR1G, POLR1H, POLR3F, POU2F2, PPFIBP2, PPP4C, PQBP1, PRDX5, PREX1, PRKAB1, PRKAG1, PRMT9, PRNP, PRPF19, PRUNE1, PRXL2A, PRXL2C,
PSENEN, PSIP1, PSMB10, PSMB2, PSMB8, PSMD3, PTBP3, PTGS2, PTK2, PTP4A2, QPCTL, QRICH1, RAB30, RAB43, RAC1, RACGAP1, RAD51C, RAD9A, RANBP2, RARA, RASA3, RBM22, REPIN1, RERE, RGS14,
RIMOC1, RINT1, RMC1, RMDN3, RMI2, RNF103, RNF123, RNF157, RNF19A, RNF5P1, RNPEPL1, RPAIN, RPAP2, RPL30, RPS23, RPS6KB1, RRAGB, RRAGC, RTCA, S100A11, SAMD10, SAMD4B, SCAMP3, SCYL1, SDAD1,
SDHAF1, SEC14L1, SEC22B, SEC23B, SEMA4F, SEPTIN2, SERPINE2, SF3B3, SGSM3, SGTA, SH2D3C, SH3GLB2, SH3TC1, SHCBP1, SHLD2, SIGLEC14, SIRT1, SIX5, SKAP2, SKP2, SLC10A3, SLC25A43, SLC26A6, SLC2A6, SLC30A9,
SLC33A2, SLC35E3, SLC39A7, SLC44A2, SLC50A1, SLC8A3, SLCO4C1, SMAD5, SMCR5, SNAP23, SNAP47, SNHG1, SNHG15, SNORA70C, SNX12, SNX25, SP140, SPECC1, SPR, SPRYD4, SQSTM1, SRA1, SREBF1, SRPRB, SRSF6,
SRSF7, ST6GALNAC4, ST7L, STAG2, STAMBP, STOML2, SUB1, SUPT5H, TACR3, TALDO1, TANK, TAOK1, TARS2, TASL, TATDN3, TBC1D19, TBCC, TCAM1P, TCHP, TFE3, THOP1, TIMM9, TJP2, TLR10, TM7SF2,
TMC6, TMEM116, TMEM143, TMEM167B, TMEM184B, TMEM185B, TMEM222, TMEM237, TMEM273, TMEM51, TMOD1, TMUB2, TMX3, TNF, TNFRSF18, TNFRSF9, TNFSF13B, TOMM20, TOP3A, TOR1B, TOR2A, TOX4, TP53I13, TPGS2, TRAF2,
TRIAP1, TRIM21, TRIM26, TRPC4AP, TSPAN31, TSR3, TUBA1C, TWNK, TXNRD2, TYK2, TYMP, TYMS, UBAC1, UBALD2, UBE2Q1, UBE3A, UBXN4, UCHL5, UGDH, URI1, USF1, USP1, USP21, USP5, USPL1,
VARS2, VAT1, VPS28, VPS45, VPS51, VTA1, WDFY4, WSB1, WTAP, XAB2, XCL1, XPA, XPC, XPNPEP1, XRN1, YME1L1, ZBTB22, ZBTB34, ZBTB48, ZBTB5, ZBTB7A, ZC3H12A, ZC3H15, ZDHHC17, ZDHHC6,
ZDHHC8, ZFAND3, ZMYM3, ZNF101, ZNF175, ZNF2, ZNF213, ZNF22, ZNF256, ZNF280D, ZNF32, ZNF329, ZNF407, ZNF484, ZNF507, ZNF524, ZNF585A, ZNF589, ZNF652, ZNF669, ZNF684, ZNF689, ZNF691, ZSWIM7, ZXDB
